Organism: Homo sapiens
Source: Enrichr library LINCS L1000 Chem Pert
Set type: genes differentially expressed after treatment with a drug or compound
Resource: https://clue.io/

Up-regulated or higher (147):
A4GALT, AASS, ABCC9, ABI2, ACTG1, ADCY2, ADCYAP1, ADRA2C, AFF1, AGGF1, AGO2, AKR1B1, ALDH1L1, AMDHD2, ANGPTL2, ANKRA2, APBB1, APEH, APOE, APOO, ARHGAP28, ARHGEF3, ARID5B, ASB1, ASB4,
ATP11A, ATP2B2, ATP5F1D, ATXN10, BAP1, BATF, BCL10, BCR, BSPRY, C5, CACNG4, CACNG5, CALM3, CAPG, CAPRIN1, CAPZA2, CCDC6, CCHCR1, CCL25, CCR9, CD44, CDC40, CDHR1, CEP76, CFH,
CLDN7, CNTN1, COPS7A, CPD, CYLD, CYP51A1, DCAF11, DDC, DDX18, DDX31, DHRS7, DICER1, DNAI2, DPM2, DSG2, DTL, DTNA, EDEM3, EIF4E, EMC7, EPB41L3, ERG, FAAP100, FAM53C, FGD1,
FNBP1, FOXC2, FOXO1, FZD3, GPR107, GPR22, GPR37, GTF2H2B, GTF2IRD1, HAVCR1, HEBP1, HEMK1, HIGD1B, HINT1, HLA-C, HLA-E, HLF, HLTF, HNF4G, HNRNPAB, HNRNPM, HSP90B1, HSPH1, IGHM, IRS4,
JPT2, KLHL21, LAP3, LMO4, LOX, MAP3K7, MELK, MPIG6B, NABP1, NALF2, NOSIP, NR0B2, NREP, PAX4, PCLAF, PGRMC1, PHGDH, PHKB, PLCE1, PMM2, POLR1HASP, PRKAG2, PTK2B, PTMA, PWP1,
RAD51C, RAP1GAP, REEP5, REG1CP, RFX1, RNGTT, SH3BP5, SLC14A2, SYK, SYNGR3, TAX1BP1, TBC1D1, TGOLN2, TLL2, UBQLN2, UTP14A, UTP25, ZNF586, ZNF839, ZNF84, ZNRF4, ZP2

Down-regulated or lower (291):
CDC6, ADGRE3, BMAL1, C19orf53, BLOC1S1, GALNT10, AKT1, AMD1, GMIP, ARL1, AP4S1, FUT9, CD47, GNB3, ASCL1, B4GALT7, H2AC8, NT5DC2, PMAIP1, WASF3, GABRG2, BCLAF1, DLX4, IDH3G, ABCD1,
CAPRIN1, ALAD, ERG28, FRAT1, LAMA3, DEGS1, DAXX, OXCT1, CXCR3, CREBBP, COPS7B, DOT1L, CLEC7A, BCAT2, ADAMTS9, ALPL, CLTC, LAIR1, ATF7IP, PAFAH1B3, AMH, LRRC41, NGRN, RPN1, DUSP3,
CLTA, CUL4B, GPLD1, HAT1, FUT2, TMEM259, CD86, CTTN, ASTN1, ARHGDIB, ASB1, APAF1, CASP10, EIF4EBP1, FUBP1, ADCY1, ERG, PPFIBP2, KNG1, EGFR, CDKL5, ADAM3A, CDH2, GABRP, CDC16,
CRYAB, DUSP4, FIS1, PTPRC, ACOT7, DCAKD, FAM50A, GFI1B, GAPDH, LINC00574, FBXW4P1, RERGL, ADAM5, CDH4, AMBRA1, CPNE6, DPY19L2P2, CYP2C9, CACNB1, ABCC6, CCDC144A, EFNA4, CIAO3, CLUL1, ELK1,
ANKRD27, NET1, ADAM17, PPIA, ARAP3, GLRX, IQGAP1, PRKAR1B, DIDO1, ANXA3, SACK1E, GUCY1A2, COL5A1, ATF5, CLEC5A, ACTA1, CACNA1I, EMX1, IKBKE, GPX7, CHRNA4, ASGR2, EIF4G1, CSPG4, ACAD8,
TGFBR2, NFIB, ANKRD2, CRB1, COX7A2, ADGRB3, ARL3, FGFR1, GK, SHC1, DCK, FOLH1, BTN3A1, ABCC8, CDC14A, ATP5MJ, HFE, FRAT2, COPB2, CAPNS1, CDH18, ADD3, CLPP, MACF1, MIF,
AKAP7, ADO, ARHGAP26, CFAP298, APPBP2, HBB, C2CD2, DPP4, POP4, PIGB, EVA1B, EPHB1, GHITM, AKR1C1, PWP1, BAHD1, TRAM2, NR1H2, COX11, GORASP2, CFAP68, RETREG2, ARHGEF40, ATP9A, CLDN9,
EIF5A, DBN1, COL4A6, COX7B, FBXO5, DDR1, BEND5, COPE, APOC4, SNCA, NR2F6, GRK3, IL1B, HROB, CENPA, CNOT4, BBIP1, ARL2, RASA1, NRSN2, STAT5B, HPCA, ELMO1, ANKLE2, ARMC8,
GPATCH3, CDKN2D, ELF4, PTK2, MAPKAPK5, ACTB, ADCK2, CDC27, PPIG, FGF18, BAD, CAPN3, ITIH4, ENOPH1, GTF2A1, PPP1R13B, KNOP1, GTPBP4, ACOT13, DNASE2, CLN3, CASKIN2, GABBR1, PSMG1, ATP8B4,
LBR, ELSPBP1, FXYD3, B3GNT3, GTF2E2, ZNF83, DUSP7, DDAH1, ATP6V0A1, FERMT2, ITGB5, ADAM23, KIR3DX1, CDKL3, EDNRA, GRB14, ERLIN2, ARSB, COL4A3, H2BC5, LSR, ATP5PD, GRIN1, CNIH1, CDK2,
HESX1, KCNK15, ZC2HC1C, DNAJC9, AP3S2, TRIM2, AKT2, APRT, APOA1, GOLGA7, SNHG20, DTX3, FXYD6, CES3, ZNF862, H2BC12, KPNA6, TIMM17B, ATP8B2, ARHGAP33, CSGALNACT2, XBP1, GALE, RRN3, GPR25,
KHDC4, NAV2, ADGRA2, DNAH3, CD84, FGFR2, PAF1, ADGRB1, FZD2, AKTIP, DNPH1, CDK16, TMEM230, CD55, PLS1, TFDP1

Gene set: CPC006 HCC515 24H-BRD-K04853698-10.0
